Organism: Homo sapiens
Source: Harmonizome dataset LINCS L1000 CMAP Signatures of Differentially Expressed Genes for Small Molecules
Set type: small molecule perturbation
Association: gene-small molecule associations by differential expression of gene following small molecule perturbation
Measurement: gene expression by L1000 assay

Increased expression (110):
1060P11.3, ADIRF, ADO, ALDOB, ALDOC, ANGPTL2, APOD, ARID5B, ARMCX1, ASNS, ATF3, ATF4, BEX1, BEX4, BTG1, BTG3, C14orf132, CCDC92, CCL20, CCL8, CCNL1, CD55, CDKN1A, CEMIP, CHAC1,
CLC, CLDN1, CLDND1, CLEC2B, CLU, CPA3, CRIP1, CRISPLD2, CXCL1, CXCL2, CXCL3, CXCL8, CYBRD1, DEPP1, DUSP5, DYRK3, EDN1, EIF1B, EML3, EMP1, FAM131A, GBP2, GCH1, GNPDA1, GPX7,
HCP5, HLA-A, HLA-B, HLA-C, HLA-F, HLA-G, ID2, IFI6, IFITM1, IMPA1, INSIG1, IRF9, JOSD1, JUND, KLF11, KLHL24, LGALS4, MAFF, MAGEA1, MAGEA12, MAGEA3, MAGEA6, MAP1LC3B, MFAP5, MMD,
MMP19, MOAP1, PCK2, PELI1, PHGDH, PMAIP1, PPP1R15A, PRAF2, PTN, PTPRO, RAB11FIP1, RCBTB2, REG1A, RELB, RHOB, RNASE1, RSRP1, RUNDC3A, SELENOP, SLC1A1, SLC2A3, SLC3A2, SLCO4A1, SOD2, SST,
ST6GALNAC2, STX3, TAP1, TICAM1, TNFAIP6, TP53I3, TPP1, TSC22D3, WDR45, ZFP36

Decreased expression (136):
- ACSL3 (acyl-CoA synthetase long chain family member 3)
- ACTN1 (actinin alpha 1)
- ADK (adenosine kinase)
- ANP32A (acidic nuclear phosphoprotein 32 family member A)
- ARHGDIB (Rho GDP dissociation inhibitor beta)
- ASCC3 (activating signal cointegrator 1 complex subunit 3)
- ASPM (assembly factor for spindle microtubules)
- ATF6 (activating transcription factor 6)
- AURKA (aurora kinase A)
- BASP1 (brain abundant membrane attached signal protein 1)
- BBX (BBX high mobility group box domain containing)
- BMERB1 (bMERB domain containing 1)
- BUB1 (BUB1 mitotic checkpoint serine/threonine kinase)
- BUB1B (BUB1 mitotic checkpoint serine/threonine kinase B)
- CA12 (carbonic anhydrase 12)
- CASK (calcium/calmodulin dependent serine protein kinase)
- CAST (calpastatin)
- CCNA2 (cyclin A2)
- CCNB1 (cyclin B1)
- CCND2 (cyclin D2)
- CD44 (CD44 molecule (IN blood group))
- CDCA3 (cell division cycle associated 3)
- CDCA4 (cell division cycle associated 4)
- CDKN3 (cyclin dependent kinase inhibitor 3)
- CENPF (centromere protein F)
- CEP350 (centrosomal protein 350)
- CHCHD3 (coiled-coil-helix-coiled-coil-helix domain containing 3)
- CHD9 (chromodomain helicase DNA binding protein 9)
- CNOT7 (CCR4-NOT transcription complex subunit 7)
- COL4A2 (collagen type IV alpha 2 chain)
- COTL1 (coactosin like F-actin binding protein 1)
- CPD (carboxypeptidase D)
- CRYBG1 (crystallin beta-gamma domain containing 1)
- CSE1L (chromosome segregation 1 like)
- DAAM1 (dishevelled associated activator of morphogenesis 1)
- DLGAP5 (DLG associated protein 5)
- EFNB2 (ephrin B2)
- ELAVL1 (ELAV like RNA binding protein 1)
- ENC1 (ectodermal-neural cortex 1)
- EPHB2 (EPH receptor B2)
- EXT1 (exostosin glycosyltransferase 1)
- FARS2 (phenylalanyl-tRNA synthetase 2, mitochondrial)
- FBN2 (fibrillin 2)
- FN1 (fibronectin 1)
- GALNT7 (polypeptide N-acetylgalactosaminyltransferase 7)
- GNAQ (G protein subunit alpha q)
- HMGA2 (high mobility group AT-hook 2)
- HNRNPA3 (heterogeneous nuclear ribonucleoprotein A3)
- HOXA10 (homeobox A10)
- IGFBP7 (insulin like growth factor binding protein 7)
- INPP4B (inositol polyphosphate-4-phosphatase type II B)
- ITGA6 (integrin subunit alpha 6)
- ITPR2 (inositol 1,4,5-trisphosphate receptor type 2)
- KCTD12 (potassium channel tetramerization domain containing 12)
- KIF20A (kinesin family member 20A)
- LAMA3 (laminin subunit alpha 3)
- LAMC1 (laminin subunit gamma 1)
- LARS2 (leucyl-tRNA synthetase 2, mitochondrial)
- LGALS1 (galectin 1)
- LIPA (lipase A, lysosomal acid type)
- LMNB1 (lamin B1)
- LOXL1 (lysyl oxidase like 1)
- LRBA (LPS responsive beige-like anchor protein)
- LRIG1 (leucine rich repeats and immunoglobulin like domains 1)
- MACF1 (microtubule actin crosslinking factor 1)
- MAP4K4 (mitogen-activated protein kinase kinase kinase kinase 4)
- MBNL1 (muscleblind like splicing regulator 1)
- MCM3 (minichromosome maintenance complex component 3)
- MCM6 (minichromosome maintenance complex component 6)
- MLPH (melanophilin)
- MNAT1 (MNAT1 component of CDK activating kinase)
- MRPS28 (mitochondrial ribosomal protein S28)
- MSRA (methionine sulfoxide reductase A)
- MTHFD1 (methylenetetrahydrofolate dehydrogenase, cyclohydrolase and formyltetrahydrofolate synthetase 1)
- MYCBP2 (MYC binding protein 2)
- MYO10 (myosin X)
- NCALD (neurocalcin delta)
- NEBL (nebulette)
- NETO2 (neuropilin and tolloid like 2)
- NME4 (NME/NM23 nucleoside diphosphate kinase 4)
- NR2F2 (nuclear receptor subfamily 2 group F member 2)
- NRCAM (neuronal cell adhesion molecule)
- NRP1 (neuropilin 1)
- NUCKS1 (nuclear casein kinase and cyclin dependent kinase substrate 1)
- PBK (PDZ binding kinase)
- PBX3 (PBX homeobox 3)
- PCLAF (PCNA clamp associated factor)
- PDLIM5 (PDZ and LIM domain 5)
- PFN2 (profilin 2)
- PHKB (phosphorylase kinase regulatory subunit beta)
- PLK1 (polo like kinase 1)
- PLOD2 (procollagen-lysine,2-oxoglutarate 5-dioxygenase 2)
- PRC1 (protein regulator of cytokinesis 1)
- PRKCA (protein kinase C alpha)
- PSRC1 (proline and serine rich coiled-coil 1)
- PTPRN2 (protein tyrosine phosphatase receptor type N2)
- PTTG1 (PTTG1 regulator of sister chromatid separation, securin)
- PUDP (pseudouridine 5'-phosphatase)
- RAI14 (retinoic acid induced 14)
- RRM1 (ribonucleotide reductase catalytic subunit M1)
- RRM2 (ribonucleotide reductase regulatory subunit M2)
- RUVBL1 (RuvB like AAA ATPase 1)
- SCARB1 (scavenger receptor class B member 1)
- SDC1 (syndecan 1)
- SEPTIN9 (septin 9)
- SERPINE1 (serpin family E member 1)
- SLC16A3 (solute carrier family 16 member 3)
- SMARCA2 (SWI/SNF related BAF chromatin remodeling complex subunit ATPase 2)
- SMARCC1 (SWI/SNF related BAF chromatin remodeling complex subunit C1)
- SMC4 (structural maintenance of chromosomes 4)
- SORL1 (sortilin related receptor 1)
- SPATS2L (spermatogenesis associated serine rich 2 like)
- SPDEF (SAM pointed domain containing ETS transcription factor)
- SUCLG2 (succinate-CoA ligase GDP-forming subunit beta)
- SVIL (supervillin)
- TACC3 (transforming acidic coiled-coil containing protein 3)
- TACSTD2 (tumor associated calcium signal transducer 2)
- TCN1 (transcobalamin 1)
- TFPI2 (tissue factor pathway inhibitor 2)
- TJP2 (tight junction protein 2)
- TLE1 (TLE family member 1, transcriptional corepressor)
- TMEM131 (transmembrane protein 131)
- TOP2A (DNA topoisomerase II alpha)
- TOX3 (TOX high mobility group box family member 3)
- TPX2 (TPX2 microtubule nucleation factor)
- TRIP13 (thyroid hormone receptor interactor 13)
- TTK (TTK protein kinase)
- TUBA4A (tubulin alpha 4a)
- UTRN (utrophin)
- VRK1 (VRK serine/threonine kinase 1)
- WNT5A (Wnt family member 5A)
- WWTR1 (WW domain containing transcription regulator 1)
- XPO7 (exportin 7)
- ZMYND8 (zinc finger MYND-type containing 8)
- ZWILCH (zwilch kinetochore protein)
- ZWINT (ZW10 interacting kinetochore protein)

Set: BRD-A02481876_Importazole_PC3_24.0_h_60.0_um
